Gene set: Osimertinib (mesylate)_MIA PaCa-2
Species: Homo sapiens
Database: Harmonizome dataset Tahoe Therapeutics Tahoe 100M Perturbation Atlas
Description: Osimertinib (mesylate) perturbation in MIA PaCa-2 cell line (Tahoe Therapeutics)
Set type: drug perturbation
Association: gene-drug perturbation associations by differential expression of gene following drug perturbation
Measurement: gene expression by RNA-seq

Increased expression (100):
- FTH1 (ferritin heavy chain 1)
- PTMA (prothymosin alpha)
- TMSB4X (thymosin beta 4 X-linked)
- TMSB10 (thymosin beta 10)
- EEF2 (eukaryotic translation elongation factor 2)
- FTL (ferritin light chain)
- XPO1 (exportin 1)
- RPL35A (ribosomal protein L35a)
- HSP90AB1 (heat shock protein 90 alpha family class B member 1)
- DDIT4 (DNA damage inducible transcript 4)
- ZFP36L1 (ZFP36 like 1 zinc finger CCCH-type)
- PCBP2 (poly(rC) binding protein 2)
- PLIN2 (perilipin 2)
- RPS3 (ribosomal protein S3)
- GARS1 (glycyl-tRNA synthetase 1)
- RACK1 (receptor for activated C kinase 1)
- YBX1 (Y-box binding protein 1)
- ENO2 (enolase 2)
- EIF1 (eukaryotic translation initiation factor 1)
- RPL23 (ribosomal protein L23)
- HILPDA (hypoxia inducible lipid droplet associated)
- ARRDC3 (arrestin domain containing 3)
- SFTPA2 (surfactant protein A2)
- VIM (vimentin)
- RPL12 (ribosomal protein L12)
- RPL37A (ribosomal protein L37a)
- PPP1R15A (protein phosphatase 1 regulatory subunit 15A)
- LGALS3 (galectin 3)
- VEGFA (vascular endothelial growth factor A)
- HSP90AA1 (heat shock protein 90 alpha family class A member 1)
- PCDH1 (protocadherin 1)
- RPS12 (ribosomal protein S12)
- RPL36 (ribosomal protein L36)
- HDGF (heparin binding growth factor)
- RPS19 (ribosomal protein S19)
- TPI1 (triosephosphate isomerase 1)
- CALR (calreticulin)
- TXNIP (thioredoxin interacting protein)
- RPS14 (ribosomal protein S14)
- RPS7 (ribosomal protein S7)
- NPM1 (nucleophosmin 1)
- ATF4 (activating transcription factor 4)
- B2M (beta-2-microglobulin)
- RPS8 (ribosomal protein S8)
- RPS27A (ribosomal protein S27a)
- SZRD1 (SUZ RNA binding domain containing 1)
- HSPD1 (heat shock protein family D (Hsp60) member 1)
- FDPS (farnesyl diphosphate synthase)
- RBPJ (recombination signal binding protein for immunoglobulin kappa J region)
- SRRM2 (serine/arginine repetitive matrix 2)
- ADM (adrenomedullin)
- PTMS (parathymosin)
- SREBF1 (sterol regulatory element binding transcription factor 1)
- RPL26 (ribosomal protein L26)
- DNAJC5 (DnaJ heat shock protein family (Hsp40) member C5)
- PABPN1 (poly(A) binding protein nuclear 1)
- SET (SET nuclear proto-oncogene)
- AHDC1 (AT-hook DNA binding motif containing 1)
- RPS26 (ribosomal protein S26)
- DOCK6 (dedicator of cytokinesis 6)
- AHNAK2 (AHNAK nucleoprotein 2)
- RPS27 (ribosomal protein S27)
- LGALS1 (galectin 1)
- MYL6 (myosin light chain 6)
- RPS3A (ribosomal protein S3A)
- RPS17 (ribosomal protein S17)
- RAB6A (RAB6A, member RAS oncogene family)
- GPX4 (glutathione peroxidase 4)
- WSB1 (WD repeat and SOCS box containing 1)
- RPL18 (ribosomal protein L18)
- PREPL (prolyl endopeptidase like)
- YWHAG (tyrosine 3-monooxygenase/tryptophan 5-monooxygenase activation protein gamma)
- RPL27 (ribosomal protein L27)
- FHIP1A (FHF complex subunit HOOK interacting protein 1A)
- BHLHE40 (basic helix-loop-helix family member e40)
- CIB1 (calcium and integrin binding 1)
- SUPT5H (SPT5 homolog, DSIF elongation factor subunit)
- TRIP10 (thyroid hormone receptor interactor 10)
- PLEKHA4 (pleckstrin homology domain containing A4)
- ZFP36 (ZFP36 zinc finger CCCH-type)
- OGA (O-GlcNAcase)
- HMGB2 (high mobility group box 2)
- MKNK2 (MAPK interacting serine/threonine kinase 2)
- DDX41 (DEAD-box helicase 41)
- HNRNPA1 (heterogeneous nuclear ribonucleoprotein A1)
- NFE2L1 (NFE2 like bZIP transcription factor 1)
- EIF5 (eukaryotic translation initiation factor 5)
- RPL11 (ribosomal protein L11)
- CLIC1 (CLIC family member 1)
- SLK (STE20 like kinase)
- RNASE1 (ribonuclease A family member 1, pancreatic)
- RPL37 (ribosomal protein L37)
- TOMM20 (translocase of outer mitochondrial membrane 20)
- ARHGDIA (Rho GDP dissociation inhibitor alpha)
- SLC3A2 (solute carrier family 3 member 2)
- RPL35 (ribosomal protein L35)
- RNF145 (ring finger protein 145)
- SDF4 (stromal cell derived factor 4)
- HNRNPH1 (heterogeneous nuclear ribonucleoprotein H1)
- CAMLG (calcium modulating ligand)

Decreased expression (100):
- GAPDH (glyceraldehyde-3-phosphate dehydrogenase)
- PSD3 (pleckstrin and Sec7 domain containing 3)
- TM4SF1 (transmembrane 4 L six family member 1)
- TXNRD1 (thioredoxin reductase 1)
- SMURF2 (SMAD specific E3 ubiquitin protein ligase 2)
- CD44 (CD44 molecule (IN blood group))
- DST (dystonin)
- ASAP1 (ArfGAP with SH3 domain, ankyrin repeat and PH domain 1)
- IMMP2L (inner mitochondrial membrane peptidase subunit 2)
- TP63 (tumor protein p63)
- IGF2BP3 (insulin like growth factor 2 mRNA binding protein 3)
- WWTR1 (WW domain containing transcription regulator 1)
- USP34 (ubiquitin specific peptidase 34)
- SRGAP1 (SLIT-ROBO Rho GTPase activating protein 1)
- SLC4A7 (solute carrier family 4 member 7)
- BCAR3 (BCAR3 adaptor protein, NSP family member)
- NFAT5 (nuclear factor of activated T cells 5)
- RUNX1 (RUNX family transcription factor 1)
- GCLM (glutamate-cysteine ligase modifier subunit)
- PTPN12 (protein tyrosine phosphatase non-receptor type 12)
- CAPRIN2 (caprin family member 2)
- ITGB1 (integrin subunit beta 1)
- TRIO (trio Rho guanine nucleotide exchange factor)
- MT2A (metallothionein 2A)
- CMIP (c-Maf inducing protein)
- SEMA3A (semaphorin 3A)
- GBE1 (1,4-alpha-glucan branching enzyme 1)
- ASAP2 (ArfGAP with SH3 domain, ankyrin repeat and PH domain 2)
- PHLDB2 (pleckstrin homology like domain family B member 2)
- STAT1 (signal transducer and activator of transcription 1)
- ERRFI1 (ERBB receptor feedback inhibitor 1)
- JMJD1C (jumonji domain containing 1C)
- TFPI (tissue factor pathway inhibitor)
- FMNL2 (formin like 2)
- EHBP1 (EH domain binding protein 1)
- MACF1 (microtubule actin crosslinking factor 1)
- NPAS2 (neuronal PAS domain protein 2)
- EZR (ezrin)
- KPNA4 (karyopherin subunit alpha 4)
- KMT2E (lysine methyltransferase 2E (inactive))
- ZMYND8 (zinc finger MYND-type containing 8)
- ZEB1 (zinc finger E-box binding homeobox 1)
- GPRC5A (G protein-coupled receptor class C group 5 member A)
- HNRNPA2B1 (heterogeneous nuclear ribonucleoprotein A2/B1)
- EMP1 (epithelial membrane protein 1)
- DPYD (dihydropyrimidine dehydrogenase)
- ARHGAP5 (Rho GTPase activating protein 5)
- ACTG1 (actin gamma 1)
- SLC38A2 (solute carrier family 38 member 2)
- RERE (arginine-glutamic acid dipeptide repeats)
- LOC112694756 (uncharaterized LOC112694756)
- SDCCAG8 (SHH signaling and ciliogenesis regulator SDCCAG8)
- HIVEP3 (HIVEP zinc finger 3)
- ADGRG6 (adhesion G protein-coupled receptor G6)
- SLC20A1 (solute carrier family 20 member 1)
- ZFAND3 (zinc finger AN1-type containing 3)
- SMYD3 (SET and MYND domain containing 3)
- PDE10A (phosphodiesterase 10A)
- AGAP1 (ArfGAP with GTPase domain, ankyrin repeat and PH domain 1)
- APP (amyloid beta precursor protein)
- FBXO11 (F-box protein 11)
- ZBTB38 (zinc finger and BTB domain containing 38)
- PTK2 (protein tyrosine kinase 2)
- RTN4 (reticulon 4)
- RABGEF1 (RAB guanine nucleotide exchange factor 1)
- RIGI (RNA sensor RIG-I)
- IGF2BP2 (insulin like growth factor 2 mRNA binding protein 2)
- AHNAK (AHNAK nucleoprotein)
- SPAG9 (sperm associated antigen 9)
- SERPINB9 (serpin family B member 9)
- FAF1 (Fas associated factor 1)
- BIRC2 (baculoviral IAP repeat containing 2)
- TPT1 (tumor protein, translationally-controlled 1)
- MT1E (metallothionein 1E)
- BMERB1 (bMERB domain containing 1)
- NCEH1 (neutral cholesterol ester hydrolase 1)
- SPRY4 (sprouty RTK signaling antagonist 4)
- TAS2R14 (taste 2 receptor member 14)
- ASH1L (ASH1 like histone lysine methyltransferase)
- WNK1 (WNK lysine deficient protein kinase 1)
- HSPA5 (heat shock protein family A (Hsp70) member 5)
- BIRC3 (baculoviral IAP repeat containing 3)
- ADARB1 (adenosine deaminase RNA specific B1)
- PABPC1 (poly(A) binding protein cytoplasmic 1)
- TRIP12 (thyroid hormone receptor interactor 12)
- BIRC6 (baculoviral IAP repeat containing 6)
- KTN1 (kinectin 1)
- SMAD3 (SMAD family member 3)
- TSC22D1 (TSC22 domain family member 1)
- PARP14 (poly(ADP-ribose) polymerase family member 14)
- BRAF (B-Raf proto-oncogene, serine/threonine kinase)
- USP12 (ubiquitin specific peptidase 12)
- BPTF (bromodomain PHD finger transcription factor)
- ANKHD1 (ankyrin repeat and KH domain containing 1)
- EIF4G3 (eukaryotic translation initiation factor 4 gamma 3)
- CSNK1A1 (casein kinase 1 alpha 1)
- LOXL2 (lysyl oxidase like 2)
- VMP1 (vacuole membrane protein 1)
- TAOK1 (TAO kinase 1)
- VCL (vinculin)
